# NSC-693868

Organism: Homo sapiens
Source: Enrichr library LINCS L1000 Chem Pert Consensus Sigs
Set type: genes differentially expressed after treatment with a drug or compound
Resource: https://maayanlab.cloud/sigcom-lincs/#/Download

Up-regulated or higher (250):
ABHD17A, ACD, ACOT13, ADA, ADORA2B, AKR1B1, AKR1C2, AKR1C3, ALDH3A1, AOC1, AP1S1, AP1S2, APMAP, BASP1, BEX1, BHMT, BMP2, BSG, BTBD3, BTG3, C1QTNF3, CA12, CA9, CAPRIN1, CCL2,
CD40, CD9, CDCA4, CDH2, CDK6, CFB, CHGB, CIAPIN1, CLDND1, CLNS1A, CNPY3, COL4A5, COL4A6, COMT, COPS7A, CPB1, CPS1, CSK, CST3, CSTA, CTNND1, CTPS1, CXADR, CYB5A, CYFIP1,
DACH1, DAPK1, DCK, DDX21, DDX3Y, DDX47, DHFR, DNTTIP2, DUSP7, DUT, ECM1, EEF1E1, EIF1AY, ELANE, ELP1, EMP1, ENO2, ESR1, ETHE1, EXOSC4, F12, FAM216A, FAP, FBL, FBN2,
FGB, FIS1, FXYD3, FXYD5, GALNT14, GCLC, GEMIN4, GGH, GINS1, GINS2, GLIPR1, GNAS, GPI, GPX1, GREM1, GRIA2, GSDME, GSTP1, HLA-DQA1, HLA-F, HMG20B, HPGD, IDH3B, IFITM3, IL1A,
IL1RN, IL7R, IMP3, INA, INSM1, IPO13, ITGA4, KDM5D, KIAA0930, KRT13, KRT5, KRT6A, KRT6B, LCMT2, LGALS3BP, LILRA2, LMNB1, LOX, LRRC17, LTA4H, LYPD3, LYST, MAGEH1, MAP2K1, MBOAT7,
MCM3, MECOM, MEIS1, MFSD12, MMP1, MMP12, MREG, MRPL17, MRPS12, MS4A1, MS4A6A, MYBL1, NCK1, NETO2, NME4, NOL6, NOP16, NOP2, NQO1, NREP, NT5DC2, NXT1, PAK1, PCLAF, PCNA,
PCSK1, PDZK1, PEA15, PFKL, PGAM1, PHB2, PI3, PITX1, PKM, PLAUR, PLCB1, PLEKHA1, PLPPR1, POGK, POLE3, POLR2E, POLRMT, PPFIBP2, PRAME, PRKCQ, PRPF4, PRTN3, PSMB8, PTPRD, QDPR,
RAB5C, RABEPK, RAD23B, RAI14, RETREG1, RNASE2, RNH1, RPS4Y1, RRP8, RRS1, S100A2, S100A7, S100A8, S100A9, SALL1, SCG5, SCNN1A, SENP3, SERPINA1, SERPINB2, SERPINE1, SH3GL3, SIK1, SINHCAF, SLC16A1,
SLC1A1, SMAGP, SNRPB, SPRR1A, SPRR1B, SPRR3, SRC, SRSF1, SUCLG2, SYT1, TAGLN2, TCEAL9, TCF12, TCIM, TEX10, TFB2M, TFF1, TGFB1, TGFBI, TIGAR, TIMM13, TKT, TKTL1, TLE5, TLR4,
TMEM147, TMEM14A, TMEM176B, TMEM230, TMEM45A, TMPRSS4, TNFAIP2, TNFAIP8, TPD52, TPGS2, TPI1, TPM4, TRIM16, TSPAN1, TUBB, TXNDC9, TYMS, UBE2G2, UCHL1, USP9Y, VLDLR, WFDC2, YRDC, ZNF22, ZWINT

Down-regulated or lower (243):
PTGIS, ANK2, MAFB, LPIN1, ALDH1A3, C1QB, PLIN2, ZNF217, AQP1, PALMD, KRT23, VEGFC, AZGP1, ABAT, HMGCS1, SPRY1, TAX1BP1, SLC16A6, SCUBE2, DENND1B, PLAAT4, CHPT1, SERPING1, DDIT3, MAN1A1,
SKAP2, EPCAM, C7, ADGRG2, MYL9, CLTC, CDKN1A, EEF1A2, SYNM, ACKR1, PLA2G2A, INSIG1, INHBB, STAR, IRS1, PDLIM3, COX7A1, LCN2, RARRES1, CLDN3, AEBP1, NCOA2, KLK11, MGLL, GREB1,
GALNT10, CLEC2B, TAX1BP3, XYLT1, PDLIM4, COMP, ARHGAP6, COXFA4, COL15A1, PTGDS, CAVIN3, OXTR, VWF, GYG1, FLNC, PIP, ARL4A, KLK10, WFDC1, CYTL1, SLC6A14, CEP57, HOMER1, PROM1, MICB,
CXCL12, SOX9, NOTCH2, ZBTB18, LHFPL6, CRISP3, ITM2A, USP13, ACSL3, SDCBP, PDGFRA, CHRDL1, NBPF10, FGF13, WWC3, CNN1, PTX3, TAGLN, DCLK1, RRAGD, PDPK1, CCNG2, TGFBR3, RGL1, PDGFRL,
COL14A1, LTBP2, MTUS1, USP9X, SLC22A4, DMD, PLAAT3, CRISPLD2, SLC38A2, ITIH5, ENPP1, IFT25, LSM5, CHST15, TMEM135, IFI27, KLK6, HAT1, OSR2, VPS28, PCSK1N, IGF1, PDZRN3, ADD1, SRPX,
SORBS1, LXN, PSMD11, SEL1L, CLDN5, MAP1LC3B, ADGRF5, ISLR, DDR2, MGP, LPL, NEU1, MB, KLHL21, MX1, NOSIP, KLK5, IFRD1, CD36, ANPEP, APOD, PBX3, CYP1B1, FCGBP, IL17B,
DES, IDI1, IFI6, NEFM, CALML5, NET1, SOBP, NUPR1, NOTCH2NLA, PEG3, SPARCL1, SLC24A3, DCN, MYH11, HMOX1, ALCAM, MAOB, HERC6, ACTG2, RRAGC, TMC5, PHLDA1, PPP3CA, SUZ12, ABCA8,
PSMD2, TSPYL5, DLK1, CYB5R1, SFRP1, UGT2B28, MSMO1, EIF5, CD163, CFH, G0S2, FABP4, ZBTB16, IL1R1, HERPUD1, GOLGA4, PXDN, SUCO, COL9A3, TBL1X, USP11, MYLK, NINJ2, COLEC11, SC5D,
CLEC3B, LMO3, MBNL1, ACTA2, TFRC, ELF5, IGFBP4, ADGRG6, WIPI1, NXN, DDX42, SLC4A4, LUM, CFD, PTGS2, NFIB, HSPA1A, JUND, CHI3L1, MYBPC1, SARAF, MAF, CAP2, NFATC3, HOXC6,
DDIT4, WSB1, ATP6V1D, NT5E, PDCD4, KIAA0513, GAS1, TFAP2C, DHCR24, COL6A3, C1R, CCL21, SNAI2, NUCB2, CCL8, TNNC2, SOAT1, EFNB2
